# Asciminib_NCI-H460

Organism: Homo sapiens
Source: Harmonizome dataset Tahoe Therapeutics Tahoe 100M Perturbation Atlas
Set type: drug perturbation
Association: gene-drug perturbation associations by differential expression of gene following drug perturbation
Measurement: gene expression by RNA-seq

Asciminib perturbation in NCI-H460 cell line (Tahoe Therapeutics)

Increased expression (100):
- CRIM1 (cysteine rich transmembrane BMP regulator 1)
- SAMD4A (sterile alpha motif domain containing 4A)
- RASSF8 (Ras association domain family member 8)
- DCBLD2 (discoidin, CUB and LCCL domain containing 2)
- IGFBP3 (insulin like growth factor binding protein 3)
- CD109 (CD109 molecule)
- GDA (guanine deaminase)
- ATP13A3 (ATPase 13A3)
- PTEN (phosphatase and tensin homolog)
- EPB41L3 (erythrocyte membrane protein band 4.1 like 3)
- NEK7 (NIMA related kinase 7)
- SRGAP1 (SLIT-ROBO Rho GTPase activating protein 1)
- ZEB2 (zinc finger E-box binding homeobox 2)
- TBC1D8 (TBC1 domain family member 8)
- NUP58 (nucleoporin 58)
- RNF145 (ring finger protein 145)
- STC2 (stanniocalcin 2)
- NPAS2 (neuronal PAS domain protein 2)
- TSC22D2 (TSC22 domain family member 2)
- BTAF1 (B-TFIID TATA-box binding protein associated factor 1)
- MSN (moesin)
- TGFBR1 (transforming growth factor beta receptor 1)
- COPA (coat protein complex I subunit alpha)
- ERRFI1 (ERBB receptor feedback inhibitor 1)
- PPFIBP1 (PPFIB scaffold protein 1)
- KDM6A (lysine demethylase 6A)
- NBAS (NBAS subunit of NRZ tethering complex)
- LAMA1 (laminin subunit alpha 1)
- ANXA5 (annexin A5)
- RLIM (ring finger protein, LIM domain interacting)
- AGFG1 (ArfGAP with FG repeats 1)
- CCNL1 (cyclin L1)
- TFPI (tissue factor pathway inhibitor)
- AVL9 (AVL9 cell migration associated)
- PSME4 (proteasome activator subunit 4)
- UBA6 (ubiquitin like modifier activating enzyme 6)
- DHX15 (DEAH-box helicase 15)
- HIF1A (hypoxia inducible factor 1 subunit alpha)
- ARHGAP29 (Rho GTPase activating protein 29)
- WDR43 (WD repeat domain 43)
- CDK17 (cyclin dependent kinase 17)
- SEC23A (SEC23 homolog A, COPII component)
- BDNF (brain derived neurotrophic factor)
- ITPRID2 (ITPR interacting domain containing 2)
- ADAM9 (ADAM metallopeptidase domain 9)
- CHD1 (chromodomain helicase DNA binding protein 1)
- PPFIA4 (PPFI scaffold protein A4)
- MAT2A (methionine adenosyltransferase 2A)
- FAM219A (family with sequence similarity 219 member A)
- ACTR3 (actin related protein 3)
- PDLIM5 (PDZ and LIM domain 5)
- MYOF (myoferlin)
- USP3 (ubiquitin specific peptidase 3)
- NGLY1 (N-glycanase 1)
- HEATR1 (HEAT repeat containing 1)
- MCL1 (MCL1 apoptosis regulator, BCL2 family member)
- PICALM (phosphatidylinositol binding clathrin assembly protein)
- NOCT (nocturnin)
- TRIO (trio Rho guanine nucleotide exchange factor)
- MEMO1 (mediator of cell motility 1)
- RRAS2 (RAS related 2)
- PIAS2 (protein inhibitor of activated STAT 2)
- FAR1 (fatty acyl-CoA reductase 1)
- ECT2 (epithelial cell transforming 2)
- FNIP1 (folliculin interacting protein 1)
- AFDN (afadin, adherens junction formation factor)
- CRY1 (cryptochrome circadian regulator 1)
- HYCC2 (hyccin PI4KA lipid kinase complex subunit 2)
- ENTPD7 (ectonucleoside triphosphate diphosphohydrolase 7)
- ZFC3H1 (zinc finger C3H1-type containing)
- CTSC (cathepsin C)
- TMEM39A (transmembrane protein 39A)
- SLC2A3 (solute carrier family 2 member 3)
- ARRDC3 (arrestin domain containing 3)
- IL1RAP (interleukin 1 receptor accessory protein)
- SPTLC1 (serine palmitoyltransferase long chain base subunit 1)
- PRRC1 (proline rich coiled-coil 1)
- ZBTB43 (zinc finger and BTB domain containing 43)
- MARCHF1 (membrane associated ring-CH-type finger 1)
- SUCO (SUN domain containing ossification factor)
- MTCL1 (microtubule crosslinking factor 1)
- ETS1 (ETS proto-oncogene 1, transcription factor)
- SLC35F5 (solute carrier family 35 member F5)
- ACVR1 (activin A receptor type 1)
- BMAL2 (basic helix-loop-helix ARNT like 2)
- SMAD4 (SMAD family member 4)
- YEATS2 (YEATS domain containing 2)
- CD274 (CD274 molecule)
- ADAM17 (ADAM metallopeptidase domain 17)
- HELZ (helicase with zinc finger)
- RBM12 (RNA binding motif protein 12)
- ANKRD36 (ankyrin repeat domain 36)
- CENPC (centromere protein C)
- SESTD1 (SEC14 and spectrin domain containing 1)
- CASC3 (CASC3 exon junction complex subunit)
- ZC3H12C (zinc finger CCCH-type containing 12C)
- GBE1 (1,4-alpha-glucan branching enzyme 1)
- BIRC2 (baculoviral IAP repeat containing 2)
- NIPA1 (NIPA magnesium transporter 1)
- SLC4A7 (solute carrier family 4 member 7)

Decreased expression (100):
GAPDH, PDE4D, HSP90B1, VIM, PTMA, CD55, TMSB10, TPT1, RPS6, HSPA5, RPLP1, FTL, RPS8, PDE10A, RPS27A, RPS24, RPL31, RPL37A, RPL26, ASPH, HSP90AA1, RPL12, RPL23, TM4SF1, COL5A2,
NALF1, FN1, NAP1L1, RPL35A, RPS12, RPL19, RPS19, RPS23, UBC, PSD3, PLCB1, RPL34, RPL9, CYP1B1, RPS3, RPLP2, NUCKS1, SMYD3, RPL36A, SPOCK1, ACTG1, HSP90AB1, EEF2, RPL7A, S100A10,
ENO1, EIF1, PABPC1, PITPNC1, TXNRD1, RPS29, PLEKHA5, BASP1, DPP10, RPL11, B2M, CANX, RPS25, RPLP0, ZC3HAV1, GNAS, RPS13, RPL37, HSPD1, MAML3, S100A6, EIF4A1, PRKN, GRAMD1B, RPL38,
SRGN, RPS16, RPS4X, RACK1, RPS27, TFPI2, RPS21, RPL36, RPL13A, HLA-B, RPS14, NPM1, PKM, COL4A5, CDH11, RPS17, LDHA, CDH13, RPL5, RPL32, SH3KBP1, PRRC2C, TBXT, RPL35, HNRNPA2B1
